7d ASA
Rattus norvegicus, Enrichr library TG GATES 2020

Set type: genes differentially expressed in rat or human cells and tissues after a compound
Resource: https://toxico.nibiohn.go.jp/english/

Genes (127):
Abcc2, Abcg8, Abhd1, Abhd2, Acat1, Acmsd, Acot1, Acot2, Acot3, Acot4, Adh7, Adora2b, Aig1, Akr7a3, Aldh1a1, Aldh1l2, Anxa7, Apoa4, Asns, Aspm, Aurka, B4galt5, Bmf, Bmp8a, Ccna2,
Ccnb1, Ccnb2, Cd83, Cdc20, Cdkn3, Cemip2, Cenpf, Cenpw, Chn2, Cidea, Cmc1, Coq10a, Cpt2, Crat, Crybg2, Cybb, Cyfip2, Cyp26a1, Cyp2j4, Cyp4a1, Cyp4a3, Cyp4a8, Decr1, Decr2, Dusp6,
Ech1, Eci1, Ect2, Ehhadh, Elovl6, Fasn, Ghitm, Glyatl2, GM14744, GM4961, Gpm6a, Gtse1, H2bc21, Hadhb, Hpse, Hsd11b2, Hsdl2, Hspb1, Impa2, Inmt, Insig1, Iqgap3, Kif11, Kif20a, Kif20b,
Kif22, Kifc1, Knstrn, Cdk1, Lgals1, LOC100912602, LOC102546432, Lpin1, Lrp3, Me1, Mgll, Mki67, Nbn, Nfkbia, Nupr1, Nusap1, Nxph3, Parp8, Pdia5, Pex11a, Pik3r1, Prc1, Pttg1, Racgap1, Rdh5,
Rgs16, Rnf6, RT1-CE5, Sack1d, Sds, Shcbp1, Ska1, Slc34a2, Ca1, Slc6a6, Slco1a6, Spc24, Spmip11, St6galnac4, Stac3, Syf2, Tmcc2, Tmem14c, Top2a, Tspo, Tubb6, Ube2c, Ugt2b34l1, Vegfb, Vnn1,
Vwa8, Yars2
